Organism: Homo sapiens
Source: Enrichr library Aging Perturbations from GEO
Set type: genes differentially expressed between older and younger samples
Resource: http://www.ncbi.nlm.nih.gov/geo/

Up-regulated or higher (281):
ACAP1, ADPRS, AEN, ANKRD37, ANKRD55, AP3M2, ARHGEF35, ARID5A, ARL4C, ARRDC2, ASNSD1, ATP5MK, AVPI1, BCL3, BEX5, BTG2, BUD23, C19orf48P, CBR3, CCDC59, CCDC71, CCNH, CCR4, CD247, CD8A,
CDKN1A, CEBPZ, CIB1, CIRSR, CLUH, COQ10B, CRIP2, CRY2, CSNK1D, CSRNP1, CST7, CTSW, CWC15, CXCR5, DBH, DCTN6, DCXR, DDIT3, DDIT4, DDX24, DGKQ, DHRS3, DHX8, DNAJB1, DNAJB9,
DNLZ, DPYSL4, DSC1, DUSP2, DUSP4, DUSP5, DUSP8, DYNLL2, EIF1, ENO2, ERAP2, ERRFI1, ETV3, EVC2, EXOSC6, EZR, FASN, FBXO32, FGFBP2, FHIT, FOSL2, FOXO1, FTH1, FUT5, FXYD5,
GABARAPL1, GADD45A, GADD45B, GADD45G, GALR2, GBP5, GDPD5, GNLY, GPATCH3, GPR132, GPR18, GPRIN3, GSPT1, GSTM3, GTF2B, GTF3C1, GZMH, GZMM, H1-10, H1-2, H1-3, H1-4, H2AC12, H2AC18, H2AC19,
H2AC20, H2AC21, H2AC6, H2AJ, H2BC3, H2BC4, H2BC6, H2BC8, H4C1, H4C2, HBP1, HES4, HNRNPL, HSD17B14, HSPA5, ICOS, ID3, IDI1, IFITM1, IL4R, INPP5E, INTS12, IRF1, IRS2, JMJD6,
JMY, JOSD1, JUN, JUNB, JUND, KANSL2, KDM5D, KLHL36, LDOC1, LEPROTL1, LLPH, LRRC14, LYPD3, LYRM4, MAGOHB, MASTL, MED16, MMP9, MOAP1, MPZL3, MRFAP1, MRM3, MRPL50, MRTO4, MTFP1,
MTRFR, MUL1, MZT2B, NAP1L4, NBL1, NCAPH, NDEL1, NEU4, NKG7, NOCT, NR1H2, NR4A2, NSMCE3, NUDT2, NXT1, ODC1, OPN1SW, OSER1, OTX1, P2RY10, P2RY8, PAFAH1B3, PBX4, PDCL3, PELI1,
PER1, PFKFB3, PGRMC2, PIK3IP1, PIM2, PJA2, PLEKHF1, PLK3, PNMA3, PNO1, POLR2D, PPAN, PPP1R15A, PPP1R16B, PPP3CC, PTGER4, PTS, PVRIG, RAB30, RASD2, RBM38, RGCC, RGPD1, RGPD2, RGS1,
RGS16, RHBDD2, RHNO1, RHOG, RNA5S9, RNY1, RNY4, RPF1, RPL13AP20, RPLP2, RPS4Y1, S1PR5, SBDSP1, SC5D, SCARNA17, SEC14L2, SELENOK, SESN3, SIK1, SLC25A38, SLC2A14, SLC2A3, SLC7A5, SNHG1, SNHG15,
SNHG17, SNHG5, SNHG8, SNIP1, SNRPG, SOCS1, SOWAHC, SOX8, SUPT5H, TACO1, TAMALIN, TCEA3, TCEAL2, TENT5C, TFAM, THBS1, TMEM119, TMEM185B, TNFAIP3, TOE1, TP53INP2, TRAPPC2B, TRMO, TSEN54, TSHZ2,
TXNDC11, UBXN2A, VAMP2, VPS28, VPS37B, WARS2, WHAMM, WNT7A, YBEY, YJU2, YPEL5, ZBTB9, ZFAND2A, ZFP36, ZFP36L2, ZFPM1, ZNF101, ZNF280A, ZNF317, ZNF324, ZNF331, ZNF350, ZNF394, ZNF416, ZNF564,
ZNF622, ZNF683, ZNF784, ZNF845, ZSCAN25, ZSWIM1

Down-regulated or lower (319):
ACO1, ACTL6A, ACTR3, ADAM10, ADM, ADRB2, ALDH1A1, ALDH2, ANXA2P1, AOAH, AP1S2, AQP9, ARPC5, ASGR1, ATP5PB, ATP6V1A, BASP1, BAZ2B, BCL11A, BRSK1, BTK, CACNA2D3, CAPN1, CARD9, CAT,
CCNC, CCT6A, CCZ1B, CD14, CD163, CD1A, CD302, CD33, CD36, CD74, CD86, CD93, CDK5R1, CEBPA, CEBPD, CEP350, CHST13, CHST15, CHST7, CHURC1, CIMIP2A, CLEC12A, CLEC4A, CMTM6, COQ10A,
COQ5, CPVL, CREG1, CRISPLD2, CSF1R, CSF3R, CST3, CTDSP2, CTSH, CTSS, CTSZ, CUEDC1, CUTALP, CX3CR1, CXXC5, CYBB, CYBRD1, CYP1B1, CYP27A1, DCAF12, DDX43, DPYSL2, DR1, DYRK2, EDN2,
EMILIN2, EOMES, EPB41L3, ERGIC1, ETFDH, ETS2, F5, FAM177B, FCER1A, FCER1G, FCGR2A, FCGRT, FCN1, FCRLA, FES, FEZ2, FGD2, FGL2, FGR, FLI1, FLJ41455, FOLR3, FPR1, FRAT2, GAPT,
GCA, GIMAP8, GLIPR1, GNAQ, GOLGB1, GPAT3, GRN, GSTM1, GTF2H3, GTPBP4, GVINP1, HAVCR2, HBA1, HBA2, HBB, HBEGF, HBQ1, HCK, HDIP1, HENMT1, HK3, HLA-A, HLA-DMB, HLA-DOA, HLA-DPA1,
HLA-DRA, HLA-DRB3, HLA-DRB5, HLA-DRB6, HNRNPA0, HSD17B4, HSPA1A, HSPA1B, HSPA6, IFI30, IFT20, IFTAP, IGSF6, IL13RA1, IL18RAP, IL27RA, IMPA2, IQGAP3, IRAK3, IRF8, ITGA4, IVNS1ABP, JAML, JCHAIN, JKAMP,
KCTD12, KHDC4, KIDINS220, KLF4, KLK11, KLRB1, KRT72, KYNU, LACTB2, LAP3, LAT2, LCOR, LGALS2, LHFPL1, LILRA2, LILRB3, LINC00938, LIPC, LMO2, LOC100093631, LOC644936, LRRN3, LY86, LYN, M6PR,
MAP3K5, MCEMP1, MDFIC, METTL13, MFSD1, MGST2, MILR1, MNDA, MOSPD2, MPEG1, MRPL51, MS4A6A, MS4A7, MSRB1, MTARC1, MTMR11, MTNAP1, MYOM2, NAPRT, NAPSB, NCF1, NCF1C, NCF2, NFE2, NPL,
NREP, NRG3, NRGN, NT5C3A, NUAK2, OSCAR, PADI4, PAK1, PAQR8, PARP1, PCMT1, PCNX4, PCYOX1, PDCD6, PECAM1, PFKFB4, PHF13, PID1, PIK3AP1, PLA2G7, PLBD1, PLCG2, PLEK, PMS2P2, PNPO,
PPFIBP2, PPP1R18, PPT1, PRAG1, PRCP, PRDX3, PTMA, PUS7, QNG1, RAB10, RAB22A, RAB31, RAB32, RAI14, RBP7, RESF1, RHOU, RNASE2, RNASE6, RNASE9, RNF130, RNF144B, RNU4-2, RSBN1L, S100A11,
S100A12, S100A8, S100A9, SAP30L, SASH1, SCPEP1, SEMA4A, SERPINE2, SESTD1, SHTN1, SIGLEC10, SIGLEC14, SIRAL2, SIRPA, SLC25A20, SLC25A46, SLC2A6, SLC31A2, SLC33A1, SLC35A5, SLC46A2, SLC66A3, SLFN5, SMCO4, SNORD30,
SNX27, SOX4, SPI1, ST6GALNAC1, STT3A, STX3, SULF2, SUMF1, SYK, TAF4, TARP, TBXAS1, TGFBI, TIMP2, TLR5, TLR8, TM9SF2, TMEM156, TNFRSF21, TNFSF10, TNFSF13B, TNS3, TSPAN19, TST, TTL,
TTYH3, TXNDC15, TYROBP, UBL4A, USO1, VCAN, VNN2, VSIR, WBP1L, WSB2, YBX3, YWHAH, ZC2HC1A, ZFHX3, ZFP36L1, ZNF281, ZNF467, ZNF512, ZSWIM7

Set: Human CD4+Tlymphocytes 25 years vs 64 years GSE62374 aging:132
Study: GSE62374
